Organism: Homo sapiens
Source: Harmonizome dataset LINCS L1000 CMAP CRISPR Knockout Consensus Signatures
Set type: gene perturbation
Association: gene-gene associations by differential expression of gene A following perturbation of gene B
Measurement: gene expression by L1000 assay

Increased expression (249):
TACSTD2 HERPUD1 PERP INHBA CSTA S100A8 DEGS1 FLRT3 TPD52L1 DNAJB9 HS2ST1 TPSAB1 PLAAT3 NVL H2AC6 SC5D TOX3 H2BC12 H2BC5 CHAC1 LCN2 MAP7 OSBPL8 ERBB3 SSBP2
CYP1B1 CD55 SPON2 DDIT3 CITED2 CPA3 LSM5 LPAR6 BPHL TIMP3 QPCT ALOX5 NEU1 YPEL5 RDH11 H1-2 CNIH4 S100A9 FYB1 BPGM PHACTR2 SLC1A1 DUSP10 ARHGEF3 LXN
DEFB1 SEC62 SLC30A1 S100A2 CLEC2B SPTSSA PPP3CA GUSBP3 KRT19 CCNG2 ARL6IP5 SERINC5 COBLL1 PCP4 RWDD1 SERPINB2 RIT1 WASL ARHGAP29 CLDN1 PTS SERPINF1 GULP1 SERINC1 HEBP2
MAP9 GOLT1B CXADR OPN3 CD52 WASHC4 GLRX PDGFC PRSS23 GADD45A EHF JMJD1C EIF2AK3 CD46 CTBS CHN2 SLC25A46 HSPA6 IDI1 SLC38A6 HSPA1A SELENOF FCGR2B GREM1 PXDC1
SLC38A2 VAMP8 PLPPR1 PLXNC1 FRMD4B PFDN4 IPO13 MIR22HG ST6GALNAC5 RGCC RHOB FCGR2A RRAGC CYP1A1 CD37 KRT6A PRKACB CALD1 MGAT2 SMPDL3A TIPARP PTP4A1 RNF128 MPC2 AMIGO2
SAR1B CD9 LAMTOR3 KRT23 CEACAM6 DYNLT3 OSBPL10 MNDA THBS2 BTG1 H2AC25 ITGBL1 TOB1 ACSL1 EVI2A SPRR1B MS4A6A PTK2B ASS1 NPTN MSMO1 CCL14 RPS4Y1 AHR CYFIP2
TLR4 KCTD5 FXYD2 HBD ARHGDIB NFE2 KRT7 LBH GTF2H5 LDOC1 MYO6 IGFBP5 CRISP3 IL1B SLC35D1 DCLK1 SNX10 FCER1G MMP7 TMEM126B STIMATE MPC1 PLK2 RPS27L BAZ2B
MMP11 FBXL5 APOD USP15 TRAM1 COMP MED21 SLC19A2 GZMA LYRM2 SERPINB1 DNAJC6 ZNF91 KCNS3 ARMCX3 RABGGTB PLAAT4 DPM3 SLC14A1 SYT1 SCRG1 ENC1 CKS2 SMAD7 CCL13
S100A11 INPP4B PRRG1 ZNF277 KHDRBS3 FCER1A ATP6AP2 GLIPR1 TSC22D2 APOC1 TMEM135 SLC39A8 CDKN1A TGM2 HLA-DPA1 TM7SF2 FST CST1 CDK7 ATP5F1E ERGIC2 MSRB1 PYCARD THSD7A RAB9A
PPIC RNASE6 PMEPA1 NR4A2 DBT HGF AAMDC CHD9 SFN CD58 KDM5D ALDH3A2 TAOK3 MAF ANXA1 CSAD EIF1B H2BC9 AMACR CLGN MAN2A1 MAGEH1 DHRS7 CTSK

Decreased expression (249):
MYBPC1, ID1, DLK1, SPRED2, VWF, TNNC1, IFRD2, SFRP1, MYBL2, LRIG1, LCP1, PSIP1, PRMT1, COQ8A, NES, IGFBP2, FXYD6, XIC, FGFR3, FABP7, IKBKE, NLRP2, TNNT1, EEF1A2, CXCL12,
LIG1, AK4, AURKB, IMPDH2, ELAPOR1, SPARCL1, CRABP1, EIF5A, CHEK2, LGALS3BP, SLC39A14, U2AF1, MSX1, ARID4A, SRPX, MT1E, PDZD2, FMO2, TPX2, PODXL, TTN, HEY1, ABLIM1, TEAD4, SYNM,
PNMA2, CDC25B, ID3, NTRK2, CSRP3, BMP2, TFF3, SPRY2, TPM2, JAM2, PUF60, ADCY3, MYOZ2, SLC26A3, LMNB1, BIN1, BUB1, RASIP1, DPYSL3, MYL2, OGN, MAGEA3, MME, TIE1, SORBS3,
MCM5, KLHL41, DLGAP5, LPCAT1, XPO7, FOXM1, ADD3, TYRP1, ANXA6, OXTR, KIF4A, MKI67, RYR1, PDE8B, HILPDA, DENND2B, IL20RA, MYL1, PADI2, PPP1R13B, TRIP13, SLC7A1, CAD, ASF1B, OPHN1,
PITX3, MCM2, ADGRE1, ALPL, SMARCD2, MTUS1, RUVBL1, ITPKB, DMD, MSL1, TNNI2, HELLS, RELB, PDGFRL, BIRC5, BEX3, SLN, KIF11, PFKFB3, TOX, KIF18B, TNNI1, CHRNA9, MYH2, LYVE1,
FUS, CHN1, HERC5, RFTN1, NCAPH, CCNF, AHCY, AKAP12, LEFTY1, SERHL2, TWIST1, NEBL, PBX1, NAV2, LRP4, FBLN5, CHEK1, SHOX2, FABP4, LGR5, NCAPG2, KIF15, SEMA3C, MB, RNASEH2A,
PLK1, CDCA4, PRKDC, SYNE2, TRRAP, MYH11, BST2, WNT5A, GATA3, TPM3, MTHFD1, ALDH3B2, P3H2, ENTREP1, SHCBP1, ACTA1, MAB21L2, DES, RTN2, TNKS, PCOLCE, PTCH1, GPC3, TRIP10, USP13,
MN1, CBFB, ACTG2, CKM, MYOT, ATP1A1, IDH2, PDLIM1, PACSIN3, C1orf115, ACKR3, ENO3, CD93, FBL, NSD2, PLTP, GPD1L, FBN2, PTPRZ1, EIF4EBP1, POLD1, LOC730101, ATP1A2, DCHS1, MFAP2,
HNRNPD, DNMT3B, NANOG, TAGLN2, NTS, PRAME, SF3B3, SRSF6, DKC1, MCM7, MLEC, EPHB4, TRAF3, RAD51, WEE1, TAF15, PDE2A, AOC1, CNTN1, MYOM2, GRIA2, KIF5C, MACF1, GTSE1, FOXG1,
ITPR3, SNCAIP, SOHLH2, CASQ1, CCNB1, MYH7, ACSL5, CEP55, LDB2, ASCL1, PHC1, ALDOA, PBK, FGFR1, EDN3, TNS1, CNN2, MEOX2, ANK2, CDH5, IER2, UBR7, LOXL2, NUP62

Set: ASH2L
ash2 (absent, small, or homeotic)-like (Drosophila).  (NCBI Entrez Gene Database, 9070)
Link: https://ncbi.nlm.nih.gov/gene/9070
